# CPC006 AGS 6H-BRD-K15563106-177.6

Organism: Homo sapiens
Source: Enrichr library LINCS L1000 Chem Pert
Set type: genes differentially expressed after treatment with a drug or compound
Resource: https://clue.io/

Up-regulated or higher (99):
- AAK1 (AP2 associated kinase 1)
- ACTG1 (actin gamma 1)
- ADAM28 (ADAM metallopeptidase domain 28)
- ADCK2 (aarF domain containing kinase 2)
- ADD3 (adducin 3)
- ADH5 (alcohol dehydrogenase 5 (class III), chi polypeptide)
- AGTR1 (angiotensin II receptor type 1)
- AKAP13 (A-kinase anchoring protein 13)
- ALDH3A2 (aldehyde dehydrogenase 3 family member A2)
- ALDOB (aldolase, fructose-bisphosphate B)
- ALG12 (ALG12 alpha-1,6-mannosyltransferase)
- AMACR (alpha-methylacyl-CoA racemase)
- ANXA2P2 (annexin A2 pseudogene 2)
- AQP5 (aquaporin 5)
- ARL6IP4 (ARF like GTPase 6 interacting protein 4)
- ASMT (acetylserotonin O-methyltransferase)
- ASRGL1 (asparaginase and isoaspartyl peptidase 1)
- ASS1 (argininosuccinate synthase 1)
- ATP2A3 (ATPase sarcoplasmic/endoplasmic reticulum Ca2+ transporting 3)
- ATP2B1 (ATPase plasma membrane Ca2+ transporting 1)
- ATP2B3 (ATPase plasma membrane Ca2+ transporting 3)
- ATP6V0E1 (ATPase H+ transporting V0 subunit e1)
- ATP6V1D (ATPase H+ transporting V1 subunit D)
- BAX (BCL2 associated X, apoptosis regulator)
- BAZ2A (bromodomain adjacent to zinc finger domain 2A)
- BID (BH3 interacting domain death agonist)
- BUB1 (BUB1 mitotic checkpoint serine/threonine kinase)
- C2CD5 (C2 calcium dependent domain containing 5)
- C5 (complement C5)
- CACNG4 (calcium voltage-gated channel auxiliary subunit gamma 4)
- CACNG5 (calcium voltage-gated channel auxiliary subunit gamma 5)
- CALCRL (calcitonin receptor like receptor)
- CALY (calcyon neuron specific vesicular protein)
- CASP6 (caspase 6)
- CCL25 (C-C motif chemokine ligand 25)
- CCR1 (C-C motif chemokine receptor 1)
- CD4 (CD4 molecule)
- CD80 (CD80 molecule)
- CDC14B (cell division cycle 14B)
- CDHR1 (cadherin related family member 1)
- CEP76 (centrosomal protein 76)
- CFH (complement factor H)
- CHCHD7 (coiled-coil-helix-coiled-coil-helix domain containing 7)
- CHRNA9 (cholinergic receptor nicotinic alpha 9 subunit)
- CLCNKB (chloride voltage-gated channel Kb)
- COQ8A (coenzyme Q8A)
- CPD (carboxypeptidase D)
- CRTC3 (CREB regulated transcription coactivator 3)
- CRY2 (cryptochrome circadian regulator 2)
- CUL5 (cullin 5)
- DAPK1 (death associated protein kinase 1)
- DDX28 (DEAD-box helicase 28)
- DHTKD1 (dehydrogenase E1 and transketolase domain containing 1)
- DLG1 (discs large MAGUK scaffold protein 1)
- DYNC2LI1 (dynein cytoplasmic 2 light intermediate chain 1)
- DYNLL1 (dynein light chain LC8-type 1)
- ERLIN1 (ER lipid raft associated 1)
- FBXL8 (F-box and leucine rich repeat protein 8)
- FBXO9 (F-box protein 9)
- FZD9 (frizzled class receptor 9)
- GALR2 (galanin receptor 2)
- GAR1 (GAR1 ribonucleoprotein)
- GLRX (glutaredoxin)
- GRID2 (glutamate ionotropic receptor delta type subunit 2)
- HIP1R (huntingtin interacting protein 1 related)
- IGFBP1 (insulin like growth factor binding protein 1)
- IGHM (immunoglobulin heavy constant mu)
- IMPDH1 (inosine monophosphate dehydrogenase 1)
- INPP4A (inositol polyphosphate-4-phosphatase type I A)
- ITCH (itchy E3 ubiquitin protein ligase)
- ITIH4 (inter-alpha-trypsin inhibitor heavy chain 4)
- ITPR1 (inositol 1,4,5-trisphosphate receptor type 1)
- KCNJ12 (potassium inwardly rectifying channel subfamily J member 12)
- KCTD14 (potassium channel tetramerization domain containing 14)
- KIF18B (kinesin family member 18B)
- KNG1 (kininogen 1)
- KRIT1 (KRIT1 ankyrin repeat containing)
- MYC (MYC proto-oncogene, bHLH transcription factor)
- NR0B1 (nuclear receptor subfamily 0 group B member 1)
- NR0B2 (nuclear receptor subfamily 0 group B member 2)
- NR4A2 (nuclear receptor subfamily 4 group A member 2)
- PIN1P1 (peptidylprolyl cis/trans isomerase, NIMA-interacting 1 pseudogene 1)
- PKP3 (plakophilin 3)
- PLCE1 (phospholipase C epsilon 1)
- PPARG (peroxisome proliferator activated receptor gamma)
- PTK2B (protein tyrosine kinase 2 beta)
- PTMA (prothymosin alpha)
- PYCR1 (pyrroline-5-carboxylate reductase 1)
- RTCB (RNA 2',3'-cyclic phosphate and 5'-OH ligase)
- RTN3 (reticulon 3)
- SLC27A3 (solute carrier family 27 member 3)
- SRCAP (Snf2 related CREBBP activator protein)
- TBC1D1 (TBC1 domain family member 1)
- TCTA (T cell leukemia translocation altered)
- TGM2 (transglutaminase 2)
- WASHC3 (WASH complex subunit 3)
- ZNF821 (zinc finger protein 821)
- ZNF83 (zinc finger protein 83)
- ZNF862 (zinc finger protein 862)

Down-regulated or lower (54):
- ACAA2 (acetyl-CoA acyltransferase 2)
- ADAMTS2 (ADAM metallopeptidase with thrombospondin type 1 motif 2)
- ADI1 (acireductone dioxygenase 1)
- AHNAK (AHNAK nucleoprotein)
- ALDH9A1 (aldehyde dehydrogenase 9 family member A1)
- ALDOA (aldolase, fructose-bisphosphate A)
- ARHGDIA (Rho GDP dissociation inhibitor alpha)
- ARMH3 (armadillo like helical domain containing 3)
- ATF7IP (activating transcription factor 7 interacting protein)
- ATP2B2 (ATPase plasma membrane Ca2+ transporting 2)
- BAHCC1 (BAH domain and coiled-coil containing 1)
- BATF (basic leucine zipper ATF-like transcription factor)
- BBS4 (Bardet-Biedl syndrome 4)
- BDH2 (3-hydroxybutyrate dehydrogenase 2)
- BLZF1 (basic leucine zipper nuclear factor 1)
- CALU (calumenin)
- CBFA2T2 (CBFA2/RUNX1 partner transcriptional co-repressor 2)
- CCL22 (C-C motif chemokine ligand 22)
- CHI3L1 (chitinase 3 like 1)
- CLEC1B (C-type lectin domain family 1 member B)
- COPZ1 (coat protein complex I subunit zeta 1)
- CREBL2 (cAMP responsive element binding protein like 2)
- DLGAP4 (DLG associated protein 4)
- DSG2 (desmoglein 2)
- EXOG (exo/endonuclease G)
- FKBP4 (FKBP prolyl isomerase 4)
- GNAS (GNAS complex locus)
- GOLGA2 (golgin A2)
- GP2 (glycoprotein 2)
- GPR65 (G protein-coupled receptor 65)
- GTSE1 (G2 and S-phase expressed 1)
- GZMK (granzyme K)
- HADHA (hydroxyacyl-CoA dehydrogenase trifunctional multienzyme complex subunit alpha)
- HGF (hepatocyte growth factor)
- IKBKE (inhibitor of nuclear factor kappa B kinase subunit epsilon)
- IL6ST (interleukin 6 cytokine family signal transducer)
- ISL1 (ISL LIM homeobox 1)
- ITGA2B (integrin subunit alpha 2b)
- ITGB5 (integrin subunit beta 5)
- KAT8 (lysine acetyltransferase 8)
- LHX2 (LIM homeobox 2)
- NMRK1 (nicotinamide riboside kinase 1)
- OXCT1 (3-oxoacid CoA-transferase 1)
- PHKA1 (phosphorylase kinase regulatory subunit alpha 1)
- PLEKHH3 (pleckstrin homology, MyTH4 and FERM domain containing H3)
- PPP1R14B (protein phosphatase 1 regulatory inhibitor subunit 14B)
- PSG6 (pregnancy specific beta-1-glycoprotein 6)
- SLITRK2 (SLIT and NTRK like family member 2)
- SNTB2 (syntrophin beta 2)
- TAPBPL (TAP binding protein like)
- TIAM1 (TIAM Rac1 associated GEF 1)
- TMEM267 (transmembrane protein 267)
- TUBB6 (tubulin beta 6 class V)
- ZNHIT2 (zinc finger HIT-type containing 2)
